Gene list: AA-84-BX70_0.1uM
Species: Homo sapiens
Database: Harmonizome dataset NIBR DRUG-seq U2OS MoA Box Gene Expression Profiles
Description: Dose=0.1uM, (3R,5S)-N3-Cyclopropyl-N5-((R)-1-ethoxy-4-methylpentan-2-yl)-N3-(4-ethoxy-5-ethylpyridin-2-yl)piperidine-3,5-dicarboxamide, Renin Inhibitors targeting REN (Novartis, 25141650)
Link: https://pubchem.ncbi.nlm.nih.gov/compound/25141650
Set type: drug perturbation
Association: gene-drug perturbation associations by differential expression of gene following drug perturbation
Measurement: gene expression by RNA-seq

Increased expression (21):
BUD31 ACTR1A PPDPF MYL12B AEBP1 GNA12 CETN2 RPL37A NDUFB10 EIF5AL1 MICOS13 MFGE8 OLFML3 COX8A NDUFA3 CBX1 SNRPB C12orf57 MRPL40 PCOLCE NDUFA11

Decreased expression (22):
- EIF3F (eukaryotic translation initiation factor 3 subunit F)
- YBX1 (Y-box binding protein 1)
- RPL3 (ribosomal protein L3)
- SMG1 (SMG1 nonsense mediated mRNA decay associated PI3K related kinase)
- LDHA (lactate dehydrogenase A)
- RNMT (RNA guanine-7 methyltransferase)
- TPT1 (tumor protein, translationally-controlled 1)
- TPST2 (tyrosylprotein sulfotransferase 2)
- B2M (beta-2-microglobulin)
- TRIP13 (thyroid hormone receptor interactor 13)
- TMEM69 (transmembrane protein 69)
- EXOC5 (exocyst complex component 5)
- RPL6 (ribosomal protein L6)
- LTAP1 (lipid transport auxiliary protein 1)
- SMIM7 (small integral membrane protein 7)
- NOL10 (nucleolar protein 10)
- TERF2IP (TERF2 interacting protein)
- RPS23 (ribosomal protein S23)
- HNRNPAB (heterogeneous nuclear ribonucleoprotein A/B)
- ANP32B (acidic nuclear phosphoprotein 32 family member B)
- PDHB (pyruvate dehydrogenase E1 subunit beta)
- RPS20 (ribosomal protein S20)
